# BRD-K47694606

Organism: Homo sapiens
Source: Harmonizome dataset LINCS L1000 CMAP Chemical Perturbation Consensus Signatures
Set type: small molecule perturbation
Association: gene-small molecule associations by differential expression of gene following small molecule perturbation
Measurement: gene expression by L1000 assay

Increased expression (260):
RPS10, RPL32, RPS18, MCTP1, RPL37A, TRIM24, ICAM1, IL18R1, ARID4B, MARK1, RPL23A, TNFAIP3, DEPP1, ATG4A, RPS15, ASAP2, CYLD, MYCT1, HOXA5, TM7SF2, P2RX4, HERC1, PPIA, FBXO28, SAP30L,
RPL7A, KIF23, IRGQ, RPS27, MYO1D, HMBOX1, CALCOCO1, DOCK4, RPL31, FYCO1, OPTN, MAST4, RPL41, BMP6, MCCC1, UBE3B, INPP4A, SYT1, COBLL1, PECR, HLA-E, FOXN3, ABHD6, NDRG4, MYLIP,
ZHX2, WDR37, MARCHF2, IL33R, LIN37, MTRF1, LSS, MINDY2, CHN1, CCDC106, PIK3IP1, CCL20, HIVEP1, RIPK1, MEF2A, BTN2A2, RRAGD, ATF7IP2, PDK1, SV2C, SELE, DVL3, ZMYM5, MAN2B2, IGF2R,
PSMB9, RIT1, CCL14, CYB5R1, CAMTA1, TNFSF18, SLC39A8, NTRK1, NECAP1, POU3F1, ENTPD7, PLD1, NR4A3, DNASE2, ZNF304, AGTPBP1, CD9, WDR33, AGAP1, ASXL1, BPGM, CD3D, PGM3, MREG, EIF2AK3,
SMIM7, BRAP, SCAPER, FMO5, CXCL9, LGALS2, MINDY1, RPL9, WDR48, GULP1, ZNF175, NR2C1, TBC1D9, PLEKHO2, NEDD9, IRF1, PRUNE2, SLC12A2, BPHL, NPL, MAPK13, ZNF345, SPATS2, RND1, TBC1D30,
NCAPG, SLIT2, PRP4K, JCHAIN, CXCR4, CCRL2, DBT, GPC4, NMRK1, COX6A1, CCSER2, SELENBP1, ITSN2, LPAR3, ARPP21, TRAF1, GAPVD1, KLHL24, IL21R, HEXA, E2F8, CHST7, MAN1A1, GLCE, PPIP5K1,
CDKN2B, PNRC1, SENP5, CSRNP2, RETN, HECA, WDR19, RPS23, RPS24, SUMO1, PANX1, UNC13B, GTF2F2, LDAF1, BBS7, NMNAT2, RRAS, ANGEL2, ACSS3, IDS, PTEN, GFOD1, NFKB2, TTC13, GOLGA1,
EPAS1, TRAF6, GNRH1, GOLPH3L, ERO1B, RABIF, RGL1, CCN3, HECTD4, RAB5B, RPS6KA2, SCARB1, YPEL5, FEM1C, BDH2, RPLP1, PIK3C3, HDAC5, MTERF3, TNFRSF9, ZRSR2, DNM3, BAG4, MTUS1, RPIA,
BRAF, BTAF1, SACS, COPG1, HLA-B, UBR2, VCAM1, TLE3, NVL, DRC9, SNCA, STX6, SULT2A1, TNFSF4, THEMIS2, DHRS3, LY9, HLA-A, EPB41L4A, TACC1, PDZD8, LGALS8, SERPINB9, MYOG, WRN,
DHTKD1, KDM3A, PNISR, SVIL, ENPP4, PIP4K2A, PLAA, IL10, GNPDA1, MANEA, TFEC, GPR65, MMUT, HES1, ZZEF1, ENSA, APOBEC3B, TSPAN13, TMEM144, CYB5R2, RPL27A, AAMDC, RIC8B, ATP6V0A2, IFI44L,
WDR45, DPP8, STAT1, MYO5A, BNIP1, MIPEP, CLN5, HPGDS, TTK, AGO3

Decreased expression (354):
NME1, IFNA4, POTEKP, IFNA21, TUBB6, SERPINB5, IFNA10, RRM1, ADAMTSL4, PUF60, ZNF835, KCNJ10, PRDM12, PCDHGA9, NCR2, MYDGF, PDE6H, RPGRIP1, SLC22A14, CRYBG2, ZNF816, ELOVL1, FRAS1, VENTX, EBNA1BP2,
B4GALNT1, EEF1D, IL12RB1, IFNB1, IFNA7, HNF1B, CACNA1G, VDAC1, LGALS13, ZBTB24, ZKSCAN7, KRTAP5-8, LAD1, FAM76A, SMC4, GPX2, TPM1, GFRA4, MRGBP, RECQL5, PROP1, BRD7, GPR75, MMP27, PRKY,
PAQR4, CXCR1, KIR2DL1, A4GNT, DCHS2, IFNA17, ADRA1D, CFAP70, NELFCD, KRTAP9-9, CYP2U1, GRIA1, GPATCH4, KCNE2, DHRS2, TTC22, B3GAT1, LRFN4, SLC25A6, SEMA4G, PSMA7, ATXN8OS, INE1, SLC5A7, FCAR,
CHRM4, GAPDHS, GRM6, FAM66D, TOE1, PKP3, WDR4, AQP2, DDX3Y, GJA3, FAM153A, HEATR6, NPPB, ARPC1B, ADAM5, GNB3, MEFV, ITGAX, SNRPD1, B4GALT2, TYMS, LOXL3, ASIC4, TGIF1, DRC4,
CPNE1, VPS9D1, ARHGEF38, CCDC177, PRAMEF12, GPR132, PDLIM2, NDUFC1, CARD14, LBR, TMX1, DPAGT1, OR1E1, TSPAN32, OR7A17, WWC1, AZF1, GFUS, SMCHD1, RECQL4, RALB, COPS6, VAX2, ARHGDIG, EDA2R,
GTPBP3, HOXB1, TMEM248, CHRM5, ASMTL-AS1, PTPN18, TSC22D4, LRCH4, PRY, POP1, CTDSP1, XPO6, KPLCE, TAS2R13, HMBS, GDF9, PDHA2, PRDM5, NECAB3, MST1, KIFC3, PRR34, GFM1, GJC2, BICDL1,
LSM5, MZT2A, BARX2, IFNA14, UBE2E3, OASL, KRT85, HAUS7, CLUL1, SNRPD3, OLIG2, MRPL12, NFYC, RASAL1, RASGRP2, RAB5IF, TRAM2, PGPEP1, CACNG2, COL3A1, SLC13A4, DRD5, CHD2, HCG9, CRHR2,
MROH7, MKRN3, GPR35, CFD, EMC8, SLC7A4, HNRNPF, SLC25A22, RPE65, ACVR2B-AS1, HBB, FAM86C1P, PRELID3B, EIF1AY, KHDRBS2, SLCO1A2, S1PR4, GRP, ACTA2, TIMM9, LRRC41, KIF25, CD5, NFE2, HHLA1,
POLD2, KIR2DS4, MDH2, MCM4, APRT, PTPA, ELOA2, RPS17, SNX5, H2AX, IL36A, GABBR2, BMERB1, ZNF221, KDM5D, CDK10, VIPR2, OR2C1, FRS3, TOP2A, CPN1, MGAT2, PRORP, TAFAZZIN, GSTM1,
MPST, PHLDA3, SIRT6, MMP24, KRT83, SEC14L2, IGFBP4, F11, DENND6B, PANK2, CEACAM4, ACAA2, PAX1, TUT1, RHOT2, FAM174C, HTR3B, CATSPERZ, GAS8-AS1, BFAR, NPM3, CHRNB3, PRSS50, DLK2, PLEC,
YIPF2, PRSS21, IL13, ABCA4, ACTR1B, BOP1, EPHB4, SSTR4, AIPL1, CNTN5, CRISP1, RFPL2, MKS1, OBP2A, CCND3, FARP1, CPSF1, USH1C, KISS1, GGA3, CYP4F3, CEP170B, ZPBP, KCNH6, C1QL1,
CPLANE2, SIM2, EPHB6, FBLN2, SEPTIN9, MAGEF1, TEDC2, IFNA1, MS4A5, COL1A1, PRMT5, LYZL6, PTGER1, ACRV1, GJB3, IKZF3, FLRT1, HIGD1A, MBD3, SCRIB, RAPGEF3, MYH11, NLRX1, LPAR2, RPL10L,
STK11, SYNDIG1, DISC1, FBXL6, SLIRP, PYCR3, TNK2, TSBP1, GINS1, MTMR7, TNFRSF1A, TUBA3D, NFIX, HCN4, COPS7B, KDM8, INPP5D, STAMBP, ZNF282, NUP188, MRM2, MDFI, ETS2, ADAM8, H4C1,
SPTB, LUZP4, CXCR5, RPL38, UMPS, SLC35F6, GNB5, PSCA, OR10H2, INSL4, SLC45A2, SLC9A8, MLANA, FCER2, EMX1, DSG3, CA1, RHBDD3, LSM14B, BMP10, THEM6, NXPH3, ATP5MC3, BCAN, STARD7,
KCNK7, GSTM2, PLEKHA6, ZNF701
